BRD-K13267130
Homo sapiens, Harmonizome dataset LINCS L1000 CMAP Chemical Perturbation Consensus Signatures

Set type: small molecule perturbation
Association: gene-small molecule associations by differential expression of gene following small molecule perturbation
Measurement: gene expression by L1000 assay

Increased expression (222):
ASMT, GPR32, MARCHF2, JADE3, TUSC2, PSMC3IP, CRNN, CENPO, SLC25A23, LETM1, PSD, CNPPD1, CCDC92, SLC7A10, NPHS1, ABCG4, GLRX5, COMMD9, RRAS, NDUFA3, CELA2A, PAAF1, HIF3A, PSME1, CPLX2,
AOC4P, MADCAM1, BABAM2, CTRC, ATOX1, POP5, METTL2B, NMRK2, MYH6, MYL7, FBXO40, REEP2, NPC2, P2RY14, SETD3, GDF2, WNT8B, WFS1, PSMB9, ALPK3, LTA4H, TM7SF2, RUVBL2, RPP30, H2AJ,
NUDT4, PTCRA, SLC18A3, PRDX6, SLC2A8, CTRB2, ASAH1, SULT2B1, TAX1BP3, LYPD3, FGF17, ITPK1, DHX57, GCAT, VWA5A, FGF21, OGFOD2, CLCN1, TMEM127, LMAN2L, PNLIPRP2, SLC24A3, SEMA6C, DLX2, MYF6,
CD160, IFI30, RUNDC3B, NPY, B3GNT4, BBLN, KCNC2, AURKAIP1, NT5DC2, EML1, AP3S1, FNDC4, ENTPD2, PLBD1, MYCL, PNLIP, SCUBE2, UGT2A3, ZNF304, PUDP, PTPRS, NPRL2, HDAC4, SPAG11B, NDUFB7,
HOXB13, MYL9, FCER1G, EGOT, SEC61A2, MRPL36, EPM2A, PRDX2, ACOX3, PAIP2B, PSME3IP1, GNG7, TMEM106C, KLK12, PFDN1, SNRPD2, CHMP4A, APOL2, MAGEB2, NHEJ1, KIF18A, UROS, ZBTB10, TGM3, GEMIN7,
ABCC4, PRKCZ, PARN, MANF, ARHGAP1, ARHGAP15, MRPL40, TCAP, IMPDH2, NAT8B, EBF2, KIF5C, ZNF16, TRAFD1, CARS2, SOBP, LHX5, RBM6, PMM1, NXPE3, RPS14P3, UPK3A, CAPN3, NANS, R3HCC1,
QDPR, FER, GOLPH3L, TRAPPC2L, CTNNBL1, PARG, COX6A1, OSGIN1, CNP, CCP110, STOML1, TGM1, GPR65, GPR4, WBP1L, RAD51, WDR25, ZNF552, UNC119B, UBAP2, CYP46A1, PHYHIP, ACOT8, CDKN2B, FABP3,
NPAS1, GLT8D1, ALOX12, SEC11A, SSNA1, TRIM17, CLPS, CAMKMT, PRKAR2B, PIP4K2A, MTERF1, SLURP1, SNX10, NDUFS7, NKX2-8, CETN2, MPV17, SAP30BP, PSPH, HABP4, UBE2L6, GZMH, KRT3, ITPKA, ALDH1A2,
MTCH1, ZFHX2, MYL3, QKI, GRAP, SLF2, CD1C, SLC48A1, SNHG20, CPA2, RNF126P1, GATD3, LRRFIP2, VPS33A, AGAP2, DOLPP1, UBTD1, PEX10, CPA4, TCF15, ZSCAN5A, BORA

Decreased expression (296):
CLASRP CYP1A2 FOXI1 LPAR2 RGS17 NEAT1 MAPK8IP3 SLCO1B3 PEPD ENG SMC3 ARSJ PTK2B GCKR LRP12 FOXA2 GNG13 CABIN1 GMIP ST3GAL1 PTGS2 STEAP3 IFNA21 ZFP36 CDH11
ARID1A ZNF701 GRIN2A TM4SF4 ETV5 BAIAP2L2 XRCC2 CHRM4 GNA14 MAU2 TFR2 ESF1 NRXN3 CDC50A SPP2 NCOR1 CDON PON3 AZF1 SLC22A1 ACAN ALPK1 MMP19 IGFBP1 COL11A2
ANKRD12 TACR1 N4BP2L1 CHD4 ZNF611 UBQLN4 INPPL1 CALB1 BCL6 CHD2 TAF1 SLC36A1 ITGA10 TSPAN5 DUSP6 BRD4 RALGDS TRIM10 OR2C1 HABP2 UBXN7 ZNF654 ETV1 SPRY1 CYP3A43
SLC10A1 LRRC37A3 COL6A1 COL1A1 TMEM120B HGF CAPN15 ATP6V0A4 RPS6KA6 NT5E GADD45A ZNF281 CLEC4M CETP ARHGEF38 PODNL1 HERC2P3 CCDC102B DIP2A HAO1 NBPF10 YTHDF2 NTNG1 CACNG5 CETN3
PON1 KCNA1 PTPN7 DPY19L1 CHST1 NCOA3 AKR1C4 DIS3 HYAL1 CAV2 ITIH4 DNMT1 C8B C8A TDO2 ZNF778 ZNF146 PPFIA4 COL6A3 SS18 LGI2 GSTZ1 AKAP6 ZNF721 NTRK2
SRSF4 ANKMY1 PROX1 SLCO1B1 OR10J1 POLR2J4 PDPR MET SRRM2 PTPN14 F12 RBM26 POLR1B KTN1 GABBR2 CLEC4E PIK3R5 DENND4A BSDC1 ADSS2 RHBG PRR11 MASP2 CYP2C19 CYP2A6
SUGP2 NEMF GS1-600G8.3 DHX9 TAS2R3 ADORA2B COL1A2 BAZ1A POTEKP EIF6 PSMD5 NAA15 SH2B1 USP29 HPR CDH17 NR4A2 FGF4 CPT1A LECT2 BCLAF1 SUN1 AP5M1 PIK3CA KIRREL1
TNFSF15 IFNA4 DUSP4 GABRA6 ZNF573 GTF2H2B F5 CCL16 TNFSF8 FCN3 TRAF4 GSE1 TEC RIMS1 TXNRD1 GRB14 CEP170 KDM6B CORO2A ST3GAL6 GBE1 TFAP2A ELAC2 LRP5 SMG1
IFNA7 ABCC3 EFS PILRB CYP2U1 GABPB1 SLC6A20 HAUS2 PPIF MBTPS2 CHTOP AVL9 A4GNT NFIC GDF3 TGOLN2 SLC1A6 F9 KCNC1 NAV2 CYP4F3 KCNE2 KPNA1 PKD1 KAT6A
ZXDC PDS5A MATR3 APOF ZNF160 KIF3B CSAD DLST RHOT2 TNK2 CCDC177 BRD2 KISS1 USP27X MYC ERN1 DUSP2 STAT5A ROCK1 RAB7A AQP6 BCHE MEST ZNF12 KRT35
INPP5B DAPP1 METTL25B TNFRSF8 HAPLN1 UNC93A GPX2 SYT13 NR1I3 CDC5L TNFAIP1 RCVRN UTP25 LCAT SENP6 NF1 UXT COL3A1 TFCP2L1 ECT2 BAAT OPCML TMEM63A PAM ADD2
SETX FBXW12 CA1 AKAP1 FGF7 SEC24D S100A6 SERPINE1 RDH16 SNX13 HNRNPA3 CCNI PCGF3 PAFAH1B1 NSUN7 MBD4 CCDC68 CBL CYP3A4 ASCL3 FAM20B
